# AA-49-HG46_10uM

Organism: Homo sapiens
Source: Harmonizome dataset NIBR DRUG-seq U2OS MoA Box Gene Expression Profiles
Set type: drug perturbation
Association: gene-drug perturbation associations by differential expression of gene following drug perturbation
Measurement: gene expression by RNA-seq

Dose=10uM (Novartis)

Increased expression (12):
TMSB10, SCD, FDFT1, RPL37A, RPS16, SH3D19, ERG28, DHCR7, ZNF90, RPL13A, SMAD2, MVD
